# Bacillus Calmette-Guerin Macrophage 18hr GSE67427

Organism: Homo sapiens
Source: Enrichr library RNA-Seq Disease Gene and Drug Signatures from GEO
Set type: genes differentially expressed between conditions of a GEO RNA-seq study
Resource: http://www.ncbi.nlm.nih.gov/geo/

Up-regulated or higher (498):
TPT1, CD82, GLA, MEI1, CALM1, CYP27B1, VMP1, ARRDC4, GABARAPL1, H1-0, CXCL1, DYNLL1, SLC3A2, DOK2, PLAUR, COLEC12, NFKB2, RHOC, LIMK2, CES1, ATF5, PLP2, JUNB, FTH1, MMP14,
CNIH4, MOB3A, ATP13A3, BHLHE40, PPARD, ZSWIM4, SRC, BCL3, HSPA7, CXCL2, ELL2, IL1A, PNP, CXCL3, MT1E, ZC3H12A, P4HA1, CASP4, PMP22, DNAJB11, ADGRE2, GLRX, DUSP6, OS9, PTGS2,
CSTB, CLEC4E, NUS1, PLA2G7, MYL6, CISH, NFATC1, PDE4DIP, VSIR, CLEC4A, PRKCD, TIMP1, CAP1, IL4I1, ATP6V1H, ARF4, TNIK, CCR5, ANTXR2, SLC2A3, SDC4, ANXA5, MRPS6, OSM, SCG5,
MSANTD3, OLR1, APP, AKR1B1, FCGR2C, UBB, PILRA, RASSF4, CD47, CKB, SIRPA, CMKLR1, CFLAR, SLC41A2, FBP1, SMOX, CLEC5A, IL6, MARCO, KMO, AGTRAP, TRAF1, IFNGR1, OLFML2B, ICAM1,
RHOQ, IL3RA, LCP2, PSMA6, LILRB1, NAMPTP1, MT1L, RELB, CDC37, C3AR1, VCAN, PPIF, JAML, ARLN, BCL2A1, SLAMF1, METRNL, CHI3L1, PLK3, SLC16A3, SMIM3, AMPD3, CCL7, SOD2, LPXN,
CLEC2B, TFAP2A, MT-ND1, GNA15, SBNO2, IL10RB, LRP10, SLC7A11, FCGR3A, HLX, RAB13, DENND5A, SPINT1, SEMA4B, CDK5RAP2, LRP12, SLC49A4, VASP, NR3C1, CYP27A1, CCL22, C1QTNF1, NDRG1, EGR2, CD86,
PLSCR1, DPYSL3, SUB1, CCL5, ITGA5, PNRC1, ANXA1, GNG10, HSP90B1, NLRP2, ARID5A, RIT1, MT1G, TPM4, CD40, RNF19B, MNDA, PPP1R15A, ARFGAP3, FMNL1, TNFAIP8, MCL1, CCL3L3, CD300C, CYTH4,
SAMSN1, H3-3B, MTRNR2L12, ADIPOR1, GRAMD1A, PIM1, PTPN1, SPI1, CKAP4, MTRNR2L8, CD63, S100A10, TNIP1, TGM2, TMEM115, IRF7, IL1RN, PKM, PTPN6, SPINT2, LILRB2, TNFAIP6, CYP1B1, ADM, ARHGAP31,
PROCR, SERPINA1, S100A9, SH3PXD2B, EHD1, CCL1, NECTIN2, CYB5R1, NIBAN2, INHBA, MT-ND6, SLC2A6, ADAMTSL4, SLC20A1, PDIA3, EPOP, UCP2, ARPC3, TNFSF13, SRXN1, MAF, LAT, CHST11, FBXL5, NR1H3,
CD53, TMBIM1, PLEKHO1, CD226, ADAMTS14, PDPN, LILRB3, ATOSB, STING1, CYTIP, SDC2, CXCL8, ITGAX, SNX20, FURIN, WI2-1896O14, IER3, FGR, CCL2, KCNMB1, LITAF, NDP, PNKD, VPS37C, ACTN1,
IER5, MT-CO1, IGSF6, SLC43A2, MOB3B, DSE, CD44, NPTN, SAT1, C5AR1, STAC, MARCKS, MAP1LC3A, PDE4A, GRINA, HSPA5, UBE2J1, SQOR, MRC1, TMEM50A, ALOX5, RPS6KA1, CCND3, CITED2, NLRP3,
IL7R, ARHGAP30, GSTO1, DCUN1D3, GK, TLR2, GCH1, CEBPB, SCARF1, IL2RA, PPBP, THEMIS2, NRP1, NDUFV2, MT-CO2, PPM1M, MSC, FAM124A, RUNX1, MT1M, CCL4, TREM1, RAC2, EFHD2, PGD,
GADD45G, ATP2A3, LCP1, SNX8, C1orf122, QPCT, RP11-159J3, UPP1, RRAS, CXCL6, CD300E, N4BP1, MARCKSL1, ST3GAL2, MOB3C, TCIRG1, WBP2, H3-3A, PNPLA6, CA12, BTG2, EIF1, SLC39A13, TYMP, TXN,
LILRB4, SH3BP5, DUSP5, UGP2, MTRNR2L10, MAP2K3, GAPDH, HCK, GSN, UBC, WNT5A, BHLHE41, GPSM3, CSF2RA, MCEMP1, ITGAV, RAP1B, PPP1R18, OSCAR, MMP9, KCNN4, ARPC5, NAMPT, HSPA6, GLIPR2,
HBEGF, TSC22D1, MMP19, SLC31A2, CCL18, AQP9, NFKBIE, CD300LF, RNF144B, NCF2, VDR, IRF9, UXS1, PIM3, CLEC12A, PITPNA, WTAP, COXFA4L3, SPRED1, MXD1, ARL6IP5, MAPRE3, CD163, PDLIM7, MKNK1,
PTPRE, SRGN, TMSB10, PGK1, SERPINE1, ST3GAL1, MT1X, NDRG2, NINJ1, ACTB, CTSC, GSAP, SPHK1, MMP1, CSF1, FCGR2B, SLC11A1, MYL12A, IL10RA, MTRNR2L4, GPR84, B4GALT1, GLUL, IFNGR2, ARPC2,
CD274, MT1H, CTSH, ASAP1, IL13RA1, RALA, RNF149, MT1F, G6PD, CCL3, SESN2, ALOX5AP, SERPINB2, ANPEP, ARAP1, RHBDD2, ZFP36L1, MTRNR2L1, FOSL2, FCAR, SOCS3, OPTN, RBPJ, FCER1G, CCL4L2,
RGS16, PTAFR, EML4, CSTA, NFKBIA, PSTPIP2, PLIN3, CD48, KYNU, TXNIP, CYBB, MT2A, DNAJB6, PYGL, S100A11, PID1, RILPL2, CLIC1, METTL9, IL2RG, MMP8, ETS2, SPTAN1, SLAMF8, S100A8,
DNTTIP2, SPPL2A, TPI1, P4HB, FCGR2A, CCL13, BTG1, MVP, CXCL16, S100B, CTSL, IL4R, SSR2, SLC16A10, MMP7, TNIP3, PCNX1, PCK2, DCPH1, MTRNR2L6, MYO1G, TMEM132A, MBOAT7, ADAM10, G0S2,
EMILIN1, NFE2L2, SLC15A3, EMILIN2, HS3ST3B1, CD14, SHKBP1, MTF1, TPST1, CCL8, ARRB2, CTSB, IL1B, LAIR1, STOM, IRF2BP2, GPR68, QSOX1, ATP2C1, FPR1, EHBP1L1, PLAU, PTPN12

Down-regulated or lower (497):
ABHD12, ABHD2, ABI3, AC010970, ACP5, ACTR2, ADA2, ADAM8, ADAM9, ADAMDEC1, ADAP2, ADAR, ADCY7, ADORA3, AHCY, AHNAK, AIF1, AKR1A1, AL513122, ALDH2, ALDOA, ANKH, ANXA2, AP1B1, AP2A2,
AP2M1, APLP2, APOC1, APOC4-APOC2, APOE, ARHGAP4, ARHGAP45, ARHGDIA, ARHGDIB, ARL6IP4, ASAH1, ASPH, ATP1A1, ATP5F1A, ATP5F1B, ATP5F1E, ATP5MC2, ATP5MC3, ATP6AP2, ATP6V0D1, B2M, BLTP2, BLVRB, BSG, C3,
CALM2, CALM3, CALR, CANX, CAPG, CAPZB, CCDC85B, CCND1, CCT5, CD151, CD36, CD4, CD68, CD74, CD81, CD84, CD9, CD99, CFD, CFL1, CLTA, CLTC, CNOT1, CORO1A, CORO1C,
COTL1, COX4I1, CS, CSDE1, CST3, CTSD, CTSZ, CYB561A3, CYBA, CYFIP1, DAB2, DAPK1, DDB1, DDX17, DDX3X, DGKZ, DHCR24, DNMT1, DOCK10, DOCK2, DPP7, DYNC1H1, EEF1A1, EEF1B2, EEF1D,
EEF1G, EEF2, EIF3A, EIF3B, EIF3C, EIF3CL, EIF3K, EIF3L, EIF4A1, EIF4B, EIF4G1, EIF4G2, EIF5A, EMP1, EMP3, ENC1, ENG, ENO1, EPHB2, ERP29, FADS1, FADS2, FASN, FAU, FBL,
FCGRT, FCN1, FLNA, FPR3, FSCN1, FTL, FUCA1, G3BP1, GAA, GADD45GIP1, GAL3ST4, GANAB, GAS7, GCLC, GDI2, GLUD1, GM2A, GNAI2, GNAS, GNPDA1, GNS, GPNMB, GPX1, GPX4, GRAMD4,
GRB2, GRK2, GRN, GSTP1, GTF2I, H2AX, H2AZ1, HDLBP, HEXA, HEXB, HK1, HK3, HLA-A, HLA-DPA1, HLA-DPB1, HLA-DRA, HLA-DRB1, HLA-DRB5, HMGA1, HMGB1, HMGN2, HMOX1, HNMT, HNRNPA1, HNRNPA2B1,
HNRNPA3, HNRNPC, HNRNPF, HNRNPK, HSP90AA1, HSP90AB1, HSPA8, HSPA9, HSPD1, HTRA1, IDH1, IDH2, IFI30, IFI6, IFIT1, IFITM3, IGF2R, IL1R2, ILF3, IMPDH1, IMPDH2, INPP5D, IQGAP1, IRAK1, ISG15,
ITGB2, ITGB5, ITM2B, KCNAB2, KCTD12, KIAA0930, KPNB1, LACC1, LAMP1, LAMTOR4, LAP3, LAPTM5, LASP1, LDHB, LGALS1, LGALS3, LGALS3BP, LGALS9, LGMN, LHFPL2, LIPA, LMNA, LRP1, LSP1, LTA4H,
LTBP2, LY6E, LYZ, MACROH2A1, MAFB, MAN2B1, MAT2A, MCM3, MCM4, MCM5, MCM6, MCM7, ME2, MFSD1, MGAT1, MGLL, MKI67, MLEC, MMP2, MPEG1, MPP1, MRC2, MRPL12, MSN, MSR1,
MT-CYB, MT-ND2, MT-ND4L, MT-ND5, MTND2P28, MX1, MX2, MYO5A, MYO9B, MYOF, NASP, NCF4, NCKAP1L, NCOR2, NDUFB2, NDUFV1, NFAM1, NISCH, NME2, NME4, NONO, NPC2, NPM1, NUCLEOLIN, OAS2,
OAS3, OAZ1, PA2G4, PABPC1, PAICS, PARP1, PCNA, PDXK, PECAM1, PFKL, PFN1, PGAM1, PHB1, PIEZO1, PIK3AP1, PLCB2, PLD3, PLEC, PLEKHO2, PLTP, PLXND1, POLD2, POLR2E, POLR2L, PPIA,
PPP1R14B, PPT1, PRDX1, PREX1, PRKDC, PRNP, PRPF8, PSAP, PTBP1, PTMA, QARS, QKI, RAB5C, RACK1, RAN, RANGAP1, RAPGEF1, RCC2, RGL1, RHOA, RIN2, RNASE1, RNF130, RNF213, RNH1,
RPL10, RPL10A, RPL11, RPL12, RPL13, RPL13A, RPL14, RPL15, RPL17, RPL18, RPL18A, RPL19, RPL21, RPL22, RPL23, RPL23A, RPL24, RPL26, RPL27, RPL27A, RPL28, RPL29, RPL3, RPL30, RPL31,
RPL32, RPL34, RPL35, RPL35A, RPL36, RPL36A, RPL37, RPL37A, RPL38, RPL39, RPL3P4, RPL4, RPL41, RPL5, RPL6, RPL7, RPL7A, RPL8, RPL9P8, RPLP0, RPLP1, RPLP2, RPN2, RPS10, RPS11,
RPS12, RPS13, RPS14, RPS15, RPS15A, RPS16, RPS17, RPS18, RPS19, RPS2, RPS20, RPS21, RPS23, RPS24, RPS25, RPS27A, RPS28, RPS29, RPS3, RPS3A, RPS4X, RPS5, RPS6, RPS7, RPS8,
RPS9, RPSA, RRM2, RRP7A, RSAD2, RXRA, S100A4, S100A6, SAMHD1, SASH3, SCAMP2, SCARB2, SCD, SELENOP, SERBP1, SERF2, SET, SGPL1, SH2B3, SH3BGRL3, SH3KBP1, SIGLEC1, SIGLEC10, SIPA1, SLC12A7,
SLC16A1, SLC25A3, SLC25A5, SLC25A6, SLC36A1, SLC37A2, SLC39A8, SLC43A3, SLC6A6, SLC7A8, SMC1A, SND1, SORL1, SPP1, SRM, SRRM2, ST14, STAB1, STAT1, STEAP3, STMN1, SYNGR2, TACC3, TAGLN2, TBC1D9B,
TFRC, TGFBI, THBD, TIMP2, TK1, TKT, TLN1, TMBIM6, TMEM109, TMEM119, TMEM123, TMSB4X, TNFRSF11A, TNFRSF1B, TNS1, TPCN1, TPD52L2, TPM3, TREM2, TRPM2, TSPAN4, TSPO, TTYH3, TUBA1A, TUBA1B,
TUBA1C, TUBB, TUBB4B, TUBGCP2, TUFM, TYROBP, UBA52, UBXN11, UNC93B1, UQCRC1, VAMP8, VASH1, VAT1, VIM, VSIG4, WDR11, WIPF1, XRCC6, YBX1, YWHAG, YWHAH, ZMIZ1

Study: GSE67427
